Set: CPC006 SW480 6H-chemistry 2804-10.0
Species: Homo sapiens
Database: Enrichr library LINCS L1000 Chem Pert
Set type: genes differentially expressed after treatment with a drug or compound
Resource: https://clue.io/

Up-regulated or higher (95):
NRL, ADD3, SASH3, CASP6, DMTF1, BCLAF1, ZKSCAN5, CCR3, EPOR, PHGDH, CENPC, ARL6IP1, SH3BP5, HOMER2, EIF4B, GPC1, LAP3, DOCK6, CDH3, GRID2, ZNF783, ZNHIT2, CACNG5, FOXC2, DICER1,
ALG8, ZNHIT6, FAM120A, BAP1, HEMK1, CCHCR1, FGF5, NR0B1, ITGB5, MELK, RFC2, BTF3P11, BSPRY, CHD8, PLXNA1, CORO1A, ELMO2, STX1A, AAK1, TERF2IP, PAN2, NREP, GPR107, NAXD, UBQLN2,
TRIM13, SLC19A4P, DNTTIP2, CLEC16A, HCK, CCL18, MBNL1, KXD1, APOO, HDC, CCL25, CTRB2, BATF, HCG4, PWP1, CEP104, EVI5, NUP93, ZNF586, ADH5, DSG2, ADAMTS8, AURKA, ARHGAP35, ASRGL1,
DNAI2, ESR1, ATP2B1, SLC27A3, PGRMC1, CALM3, EN1, ANKRD36BP2, UTP14A, ABCC8, PTK2B, CD44, MAGEB2, DCTN5, HNF4G, TFDP1, ARHGAP33, HLTF, NOTCH1, CYLD

Down-regulated or lower (56):
ABCA6, ABCE1, AMN, AP3S2, API5, ASPN, ATF5, BMAL1, CALY, CD164, CD27, CDK10, COL14A1, CRB1, CTNNAL1, DDR1, DDX60, DEFB1, EBLN2, ETF1, HSPA13, IDH1, IFT122, IFT81, IGFBP1,
ITGB4, KCNA2, KCND3, KCNK7, KIAA0509, KIF17, KIR3DX1, KPNB1, LAX1, LHCGR, LRP10, MECP2, MYCBP2, NFIB, NPM1, NRG1, NTRK3, OASL, OGT, OR10J1, OR7C1, PLXNC1, PSEN1, PSMD10, PTPRA,
SEC23A, SPICE1, TAPBPL, TM4SF1, WWC2, ZNF365
